# LJP005 BT20 24H-radicicol-0.12

Organism: Homo sapiens
Source: Enrichr library LINCS L1000 Chem Pert
Set type: genes differentially expressed after treatment with a drug or compound
Resource: https://clue.io/

Up-regulated or higher (35):
CA12, SLC2A3, BAG3, HSPA8, HSPA2, BCL6, CA2, ABHD4, MLPH, ALCAM, SELENOP, MAOA, ME1, EMX2, TFAP2C, FTH1, CLDN8, TACC2, ATP1B1, TSC22D3, BASP1, POPDC3, KLHDC10, SRGN, STC1,
P3H2, AURKA, NEDD4L, ZNF331, SLIT2, EGF, HSPA1A, SIK1, RPL38, ENPP2

Down-regulated or lower (59):
- POSTN (periostin)
- EBP (EBP cholestenol delta-isomerase)
- LTBP1 (latent transforming growth factor beta binding protein 1)
- MCL1 (MCL1 apoptosis regulator, BCL2 family member)
- GMDS (GDP-mannose 4,6-dehydratase)
- ABLIM1 (actin binding LIM protein 1)
- MMP11 (matrix metallopeptidase 11)
- RNF128 (ring finger protein 128)
- PHLDA1 (pleckstrin homology like domain family A member 1)
- SERPINB5 (serpin family B member 5)
- ECM1 (extracellular matrix protein 1)
- ELN (elastin)
- RBP1 (retinol binding protein 1)
- CRISP3 (cysteine rich secretory protein 3)
- FAS (Fas cell surface death receptor)
- INHBA (inhibin subunit beta A)
- SERPINE1 (serpin family E member 1)
- SORL1 (sortilin related receptor 1)
- H1-0 (H1.0 linker histone)
- SOBP (sine oculis binding protein homolog)
- MAB21L2 (mab-21 like 2)
- TUBB6 (tubulin beta 6 class V)
- TPM1 (tropomyosin 1)
- CDK4 (cyclin dependent kinase 4)
- RBM34 (RNA binding motif protein 34)
- OLFM4 (olfactomedin 4)
- BST2 (bone marrow stromal cell antigen 2)
- ASPN (asporin)
- PAM (peptidylglycine alpha-amidating monooxygenase)
- ID1 (inhibitor of DNA binding 1)
- ITGA6 (integrin subunit alpha 6)
- ZFPM2 (zinc finger protein, FOG family member 2)
- JPT1 (Jupiter microtubule associated homolog 1)
- NFIB (nuclear factor I B)
- MN1 (MN1 proto-oncogene, transcriptional regulator)
- IL17RB (interleukin 17 receptor B)
- LAMC2 (laminin subunit gamma 2)
- SCG5 (secretogranin V)
- SERPINA1 (serpin family A member 1)
- ID3 (inhibitor of DNA binding 3)
- MBNL2 (muscleblind like splicing regulator 2)
- IGF1R (insulin like growth factor 1 receptor)
- MYBL1 (MYB proto-oncogene like 1)
- NEAT1 (nuclear paraspeckle assembly transcript 1)
- CRIP2 (cysteine rich protein 2)
- PDGFD (platelet derived growth factor D)
- THBS1 (thrombospondin 1)
- PSMG1 (proteasome assembly chaperone 1)
- ANXA3 (annexin A3)
- PRSS2 (serine protease 2)
- COL10A1 (collagen type X alpha 1 chain)
- CDC45 (cell division cycle 45)
- VCAN (versican)
- PRDX4 (peroxiredoxin 4)
- CCN1 (cellular communication network factor 1)
- MDK (midkine)
- CEP170 (centrosomal protein 170)
- DNM1L (dynamin 1L)
- SYNGR3 (synaptogyrin 3)
